Organism: Homo sapiens
Source: Harmonizome dataset LINCS L1000 CMAP Signatures of Differentially Expressed Genes for Small Molecules
Set type: small molecule perturbation
Association: gene-small molecule associations by differential expression of gene following small molecule perturbation
Measurement: gene expression by L1000 assay

Increased expression (70):
1060P11.3, ADGRF5, ALB, AMBP, ARHGAP29, ARNT2, ATP2A3, AZGP1, BEX4, BGN, CALD1, CD40, CD93, CDC25B, CEACAM1, CHI3L1, CLEC2B, CPE, CRP, CXCL9, DDC, DEFA4, DKK3, DPYSL3, DSP,
EDN1, EIF5A, FILIP1L, GRB7, GREM1, HHEX, HLA-DQA1, HLA-DQB1, HOXD1, HSD17B6, IFNAR1, IL32, LPAR6, MMP2, MMP9, MXRA5, NID1, OLFM4, ORM1, PECAM1, PEG10, PEG3, PERP, PLEKHM1, PON3,
PRUNE2, RGCC, RGS5, RTN2, S100A8, S100P, SCGB1D2, SCGB2A2, SDC1, SDC2, SPON2, ST6GAL1, SULF1, THBS2, TMEM158, TMEM176B, TMEM45A, TRD, TRDV3, TUBA4A

Decreased expression (42):
- NPC2 (NPC intracellular cholesterol transporter 2)
- ANXA5 (annexin A5)
- FOLR1 (folate receptor alpha)
- IFI44L (interferon induced protein 44 like)
- CTSB (cathepsin B)
- S100A2 (S100 calcium binding protein A2)
- CXCL2 (C-X-C motif chemokine ligand 2)
- BST2 (bone marrow stromal cell antigen 2)
- TLE1 (TLE family member 1, transcriptional corepressor)
- COCH (cochlin)
- TIMP4 (TIMP metallopeptidase inhibitor 4)
- CTTN (cortactin)
- SNX11 (sorting nexin 11)
- NME4 (NME/NM23 nucleoside diphosphate kinase 4)
- UFM1 (ubiquitin fold modifier 1)
- NEK7 (NIMA related kinase 7)
- CST3 (cystatin C)
- GRIA2 (glutamate ionotropic receptor AMPA type subunit 2)
- ENPP2 (ectonucleotide pyrophosphatase/phosphodiesterase 2)
- DDX3Y (DEAD-box helicase 3 Y-linked)
- RBP1 (retinol binding protein 1)
- FABP5 (fatty acid binding protein 5)
- EIF1AY (eukaryotic translation initiation factor 1A Y-linked)
- ALCAM (activated leukocyte cell adhesion molecule)
- CDC42 (cell division cycle 42)
- MEIS1 (Meis homeobox 1)
- HERC5 (HECT and RLD domain containing E3 ubiquitin protein ligase 5)
- CXCL8 (C-X-C motif chemokine ligand 8)
- NOTCH2NLA (notch 2 N-terminal like A)
- COG7 (component of oligomeric golgi complex 7)
- IRS2 (insulin receptor substrate 2)
- NMB (neuromedin B)
- SLPI (secretory leukocyte peptidase inhibitor)
- SNHG32 (small nucleolar RNA host gene 32)
- TENT5A (terminal nucleotidyltransferase 5A)
- KDM5D (lysine demethylase 5D)
- TMEM100 (transmembrane protein 100)
- HEBP1 (heme binding protein 1)
- BLVRB (biliverdin reductase B)
- PTER (phosphotriesterase related)
- VLDLR (very low density lipoprotein receptor)
- NAV3 (neuron navigator 3)

Gene set: BRD-A16332958_Modafinil_MCF7_24.0_h_10.0_um
